# Integrative Genomic Widespread Damage GSE55727 1

Organism: Homo sapiens
Source: Enrichr library RNAseq Automatic GEO Signatures Human
Set type: genes differentially expressed between conditions of a GEO RNA-seq study

Up-regulated or higher (250):
GRIN2C, HSPB8, RNF19B, PLK2, TLCD1, BBC3, INHA, EPB41L4B, ZNF337, TMX4, ATG4A, FBXW7, FZD5, ITPKC, AGBL5, SLC43A2, TIGAR, CDKN1A, EPHX1, ELL3, LIMK2, OTULINL, TNFRSF10B, PRKAB1, CES3,
NFKBIE, BTG2, RNF144B, NUAK2, CEP170B, MRPL49, RGS20, PCNA, EI24, C1orf56, PIDD1, RP13-104F24.3, TSPAN11, VWCE, ZDHHC11, ATF3, FLRT2, IKBIP, ZNF425, GPX1, SLC6A8, DNAI3, MROH6, KCNJ5-AS1, POLR3GL,
SULF2, NATD1, ANKRA2, YPEL5, POLR2H, COL27A1, IER5, ABCB6, SPAG1, SPINT1, RP11-467J12.4, H2BC11, STX6, DNAJC21, MORC4, ZNF385A, SESN1, ABHD15, RFK, PLK3, H4C9, RXYLT1, MDM2, CAVIN2, ACHE,
DCP1B, CTSL, EPHA2, H2BC21, FAXDC2, CES2, TRIM3, EED, TRPV1, SMCO2, TEPSIN, ZFYVE27, SUSD6, GAL3ST4, PDE4C, CHST2, AKR1B10, POLR2A, CAPN3, NXF1, ZNF79, CRAT, PML, GADD45A, MAB21L1,
RBM38, DYRK3, MAFB, BLCAP, ZFYVE1, RP1-34B20.21, TINF2, UQCC1, KANK3, RAD51C, KRABD3, RABL2A, MIR1915HG, NEK8, DSC3, LYRM9, TP53I3, DACT3, ZC3HAV1, SLC35G2, TRIAP1, H2AC25, OR52K3P, COBLL1, ADAMTS7,
TRIM35, SPATA18, ADAM23, FBXO44, SELPLG, PHLDB3, NOPCHAP1, MAFF, MRPL39, APTX, ZNF561, INPP1, APOBEC3D, TRIM22, LRATD2, PPM1D, LRPAP1, PRKCD, DHX32, RRM2B, DEPDC7, MARCHF4, CYFIP2, PADI1, PPM1J,
PAQR6, TAP1, YBX3, FUCA1, FDXR, CLCN2, GLTP, RASSF4, H2BC5, H1-12P, FAM222A, PRPSAP2, PANK1, PHETA1, RTL5, GDF15, MIMS2, ODC1, H4C8, PARD6G, TSC22D1, EIF4E3, CDIP1, GPR155, HPX,
CHCHD7, APOBEC3C, BLOC1S2, TNFRSF10A, CABYR, BTBD10, CMBL, MINDY3, XPC, TNFRSF10C, H2BC12, HSPA4L, MMP15, ERO1B, GRHL3, DUSP5, NADSYN1, WHRN, PRKX, UCP2, FAS, LACTB2, SLC4A11, RETSAT, C2orf92,
INSYN2A, PNPO, FBXO22, TSPAN3, RBPMS2, ZNF324, RABL2B, NLRX1, GLS2, SCARB1, INKA2, TMCC2, SNX2, PLXNB1, POLR2D, PPME1, MAFA, SH2D2A, DDB2, ADA, CHST14, ZFP90, SLC9A1, BHMT2, ZFPM1,
H3C6, ORAI3, H2BC8, SNAPC1, CSF1, RALGDS, KCTD11, H2AC6, HES6, ZNF488, CCDC136, ZNF844, POU3F1, EFNB1, NSG1, CCDC90B, TP53INP1, ABCG4, NTN1, H3C10, TAF3, CEACAM19, COQ8A, SPRYD4, DGKA

Down-regulated or lower (250):
AARS1 AC007192.4 ACTR3 ANK2 ANKRD52 ANLN ANP32E ARHGAP11A ARHGAP33 ARSJ ASPM AURKA AUTS2 BCAT1 BLM BLTP3A BRIP1 BUB1 BUB1B C17orf75 C4orf46 CACNA1C CARM1 CBX3 CBX5
CCDC6 CCN1 CCN2 CCNA2 CCNB1 CCNF CDC20 CDCA2 CDCA4 CDCA8 CENPA CENPE CENPI CENPO CEP295 CEP55 CEP57L1 CFAP263 CHD2 CHD4 CHEK1 CIT CLDN12 CMKLR2 CNOT2
DBF4 DDAH2 DEPDC1 DEPDC1B DIRAS1 DKC1 DLAT DLGAP5 DNAJC9 DPYSL2 DSN1 DTL DUSP1 ECT2 EHBP1L1 EHMT2 EIF4A2 EPRS1 ERCC6L EXO1 EXOSC2 EXOSC8 EXOSC9 FAF1 FANCD2
FBXO5 FERMT2 FIGNL1 G2E3 GART GBP1 GINS2 GMNN GNG2 GNPNAT1 GPR180 GPX8 GREM1 GTF2IRD1 GTSE1 H2AX HAS2 HAUS6 HERPUD1 HJURP HK2 HMGCS1 HMMR HNRNPD HNRNPDL
HNRNPR HSP90AA1 IFT56 IGF2BP1 INCENP INHBE IQSEC1 KCTD20 KDM5D KIF11 KIF18A KIF20A KIF23 KIF2C KIFBP KIFC1 KLHDC7B KNSTRN KPNA2 KPNB1 LARP1 LINC02693 LMNB1 LMNB2 LRRC58
LRRFIP1 MAD2L1 MAT2A MBD4 MCM10 MCM3 MCM5 MCM6 MDM4 MIDEAS MIS18A MIS18BP1 MLLT10 MLLT6 MSH2 MTHFD1 MTMR4 MYC MZT1 NAV1 NBN NCAPG2 NCAPH NDC80 NEK2
NEK3 NFIX NIBAN1 NPHP4 NREP NSD2 NT5C2 NUP35 NUP62 ORC6 PAICS PAK4 PARP1 PARP2 PDGFRA PER3 PFAS PGBD1 PHF19 PIGA PLK1 POGK POLD3 POPDC3 PPFIA4
PRC1 PRR11 PSRC1 PTGFR PTPN9 RACGAP1 RAD51 RAD54B RFC3 RNF220 RNF41 RPGRIP1L RSAD1 SAAL1 SACK1D SAPCD2 SCMH1 SEPHS1 SERPINE1 SF3B3 SFPQ SGCD SGPL1 SH3PXD2B SH3YL1
SHCBP1 SLC19A1 SLC1A1 SLC25A12 SLC2A3 SLC7A1 SMARCA4 SMARCC1 SMC4 SNAI1 SPEG SQLE SRSF1 SRSF2 SRSF6 STIL SYNCRIP SYNDIG1 TBL1XR1 TGFB1I1 THBS1 THRA TICRR TP53BP1 TPX2
TRA2B TRIB3 TRIM16 TRIM46 TRIP13 TROAP TSLIG3A TTC5 TTK TTLL4 TUBB TUBGCP3 UHRF1 VEZF1 WBP11 XPOT XYLT1 YEATS4 YWHAH ZBTB12 ZGRF1 ZNF496 ZNF639 ZNF93 ZWILCH

Study: GSE55727
